Gene list: dermatomyositis DOID-10223 human GSE48280 sample 705
Species: Homo sapiens
Database: Enrichr library Disease Perturbations from GEO
Study: GSE48280
Set type: genes differentially expressed in disease samples or models against controls
Resource: http://www.ncbi.nlm.nih.gov/geo/

Up-regulated or higher (429):
AAK1, ACTC1, ACTR3, ADAR, ADGRE5, ADGRF3, ADGRL4, AGTRAP, AKR1C2, AKR1C3, ALDH1B1, ANGPT2, ANGPTL1, ANGPTL2, ANKRD1, ANKRD2, ANXA1, APOL1, APOL2, APOL6, ARHGDIA, ARPC3, ASAP1, ASNS, ASPN,
ATF5, ATP1A1, ATP1B4, ATP9A, ATPSCKMT, B2M, B3GNT5, B4GALT5, BATF2, BCL2L1, BGN, BHLHE40, BIRC3, BST2, BTN3A1, BTN3A2, BTN3A3, C12orf75, C1QA, C1QB, C1QC, C1R, C1S, C2, C21orf91,
C4A, CALR, CARS1, CASP1, CASP4, CASQ2, CAVIN3, CCDC80, CCL19, CCL2, CCL5, CCL8, CCN1, CCN2, CD14, CD163, CD164, CD248, CD274, CD44, CD53, CD68, CD74, CD9, CFAP20,
CFB, CFH, CHAC1, CHMP5, CHRNA1, CILP, CIMAP1B, CKAP2, CKS2, CLEC2B, CLIC1, CMPK2, CNDP2, CNN2, CNPY3, COL1A2, COL3A1, COL4A1, COMMD10, CSPG4, CXCL10, CXCL11, CXCL9, CYBB, CYLD,
CYP1B1, CYP2J2, CYREN, CYTOR, DAB2, DDAH1, DDX60, DDX60L, DERL1, DHCR24, DIAPH1, DNAJA4, DNAJB11, DTX3L, E2F8, EFEMP1, EGR1, EIF2AK2, ELAPOR2, ELF1, ELOVL5, EMP3, ENAH, EPSTI1, FBN1,
FCER1G, FCGR2A, FCGR3A, FN1, FOS, FPR3, FRK, FSD1L, GAB2, GADD45A, GANAB, GART, GBP2, GBP3, GBP4, GBP5, GIMAP4, GIMAP7, GIT1, GLCE, GPR183, GPX3, GPX8, GRAMD2B, GRN,
GTPBP2, H19, H2AC18, H2BC12, HCP5, HERC5, HERC6, HK2, HLA-A, HLA-B, HLA-C, HLA-DPA1, HLA-DRA, HLA-E, HLA-F, HLA-G, HLA-H, HLA-J, HLA-L, HMOX1, HSPA13, HSPB6, HSPH1, HYOU1, ICAM1,
IDO1, IFI16, IFI27, IFI30, IFI35, IFI44, IFI44L, IFI6, IFIH1, IFIT1, IFIT2, IFIT3, IFIT5, IFITM1, IFITM10, IFITM2, IFITM3, IGHD, IGKC, IL15RA, IL2RG, IL32, INHBE, INTS7, IQGAP1,
IRF1, ISG15, ITGAV, JCHAIN, JUNB, LAMA4, LAP3, LAPTM5, LBP, LCP1, LCP2, LDHB, LGALS17A, LGALS3BP, LGALS8, LGALS9C, LGMN, LPCAT3, LRP10, LRP12, LUM, LY6E, LYZ, M6PR, MAGED2,
MAP3K2, MARS1, MED1, METTL21C, MGP, MIF, MIR198, MIR21, MLLT11, MOP-1, MSN, MT1A, MT1E, MT1JP, MT1M, MT2A, MTHFD2, MX1, MX2, MXRA5, MYADM, MYBPH, MYC, MYF6, MYH3,
MYH9, MYOZ2, NABP1, NAIP, NBN, NFIL3, NMI, NNMT, NPNT, NSF, NT5C3A, NT5E, NUP37, OAS1, OAS2, OAS3, OASL, ORMDL2, OSBPL8, OSGIN2, OSMR, OSTC, OTUD1, OXCT1, PADI2,
PAM, PANX1, PARP12, PARP14, PARP9, PDGFRL, PDIA3, PDIA3P1, PEA15, PEAK1, PECAM1, PGAP6, PHACTR4, PHF11, PI4KA, PIM3, PIP4K2A, PITPNC1, PLA2G2A, PLAAT4, PLEKHA4, PLS3, PLSCR1, PNPT1, POSTN,
PPIH, PPM1K, PRECSIT, PREPL, PRG4, PRKCH, PSMB8, PSMB9, PSME2, PTPRC, PXDN, RAB13, RAB8A, RASSF9, RGL1, RGS2, RHBDD2, RICTOR, RIGI, RIMKLB, RNF213, RPA2, RRAD, RSAD2, RTP4,
RUBCN, S100A10, S100A11, S100A6, SAA2, SAMD9, SAMD9L, SAT1, SCD, SCHIP1, SDAD1, SDC2, SDC4, SEC22B, SECTM1, SEL1L, SELENOM, SERPINE1, SERPING1, SETX, SFRP4, SH3D19, SHISA5, SLC15A3, SLC16A7,
SLC25A28, SLC38A1, SLC43A1, SLC43A3, SLC50A1, SLC9A1, SLFN5, SLPI, SNORA13, SNORA14A, SNORA48, SNORA50A, SNORA59A, SNORD38B, SNORD42B, SNORD76, SP100, SP110, SRGN, ST6GAL1, STAT1, STAT2, STAT6, SYNJ2BP, TAP1,
TAP2, TAPBP, TCEAL8, TDRD7, TGFB1, TGFB2, TGFBR2, TGFBRAP1, TGIF1, THBS1, THBS4, THY1, TIMP1, TLDC2, TLR3, TLR4, TMEM140, TMEM161A, TMEM176A, TMEM50A, TMSB10, TMT1B, TNC, TNFRSF12A, TNFSF10,
TP53BP1, TPPP3, TRAFD1, TRANK1, TRIM21, TRIM25, TRIM38, TRIM5, UBA7, UBE2L6, UBE2Z, UCHL1, UGDH, USP18, VCAN, WARS1, WEE1, WHR1, WLS, WSB1, XAF1, XIRP1, ZC3HAV1, ZMPSTE24, ZNF555,
ZNF556, ZNF813, ZNF818P, ZNFX1

Down-regulated or lower (171):
AAMDC ADAM23 ADSL ADSS1 AGMAT AMY2B ANXA3 APIP ASB12 ASB15 ASB2 ATRNL1 B3GALT1 C14orf39 C15orf61 CA14 CA2 CA5BP1 CALML6 CAV3 CCDC167 CCNG1 CD38 CDIN1 CEP85L
CGGBP1 CHAF1B CMBL DCUN1D1 DDX3Y DHRS7C DPH6 EFNB2 EIF1AY ENO3 ETAA1 F8 FAM78A FBP2 FMO2 FSD2 G0S2 GADL1 GAMT GGT7 GREM2 GSTM1 H1-2 H2AC6 HCN1
HOXC10 HOXC9 HRAS IER3IP1 IGLON5 ING2 KBTBD12 KCNJ11 KIF27 KLHL33 KLHL38 LINC00310 LINC00312 LINC00472 LINC01128 LMOD1 LOC100131860 LOC151121 LOC1720 LOC285847 LOC728323 LRRTM4 LSMEM1 LSMEM2 MACROD1
MIR1-1HG MIR1-2 MIR103B2 MIR29C MIR30C2 MIR30E MIR99A MPP1 MSTN MTIF2 MTRES1 MYBPC2 MYH1 MYL5 NABP2 NCOA3 NEDD1 NEK10 NFU1 NUFIP1 NUSAP1 OAT OR7E5P PDCL3 PEBP4
PEX2 PFKFB1 PLAAT1 PLCB1 PSTPIP2 PTS PVALB PWAR6 QSER1 RAD23A RASA4 RCSD1 RGS10 RHOBTB1 RPL3L RPS4Y1 RTN4IP1 RXRG RYR1 SCARNA7 SCARNA8 SCUBE2 SERTAD3 SH3RF2 SLC25A30
SLC38A3 SLC7A2 SMCO1 SNORA3B SNORA61 SNORA65 SNORD104 SNORD113-3 SNORD115-32 SNORD116-12 SNORD116-14 SNORD116-20 SNORD116-29 SNORD21 SNORD28 SNORD5 SNORD50B SNORD59B SNORD78 SNRNP48 SPHAR ST3GAL5 STH SUGCT SUMO1P3
TFDP1 TFRC THAP1 TLCD4 TLE1 TMEM266 TMEM70 TMEM97 TPI1 TRIP10 TSPAN8 TTC3 UFD1 UNC13B USP46 USP6 YEATS4 ZC3H6 ZNF138 ZNF204P ZNF594
